BRD-K74989018_-666_MCF7_24.0_h_10.0_um
Homo sapiens, Harmonizome dataset LINCS L1000 CMAP Signatures of Differentially Expressed Genes for Small Molecules

Set type: small molecule perturbation
Association: gene-small molecule associations by differential expression of gene following small molecule perturbation
Measurement: gene expression by L1000 assay

Increased expression (55):
TRIM2, RNF24, DEFA5, OLFM4, ID1, DKK3, RGCC, CADM1, SLC7A11, IGLV2-23, TRD, WSB1, TMEM158, CEACAM1, IL1R2, IGHM, TGFA, ACD, UBE2J1, CHI3L1, CLCA1, VEGFA, HEPH, ITM2C, HLA-DQA1,
AZGP1, RPS6KA2, PCDH7, MMP7, GPM6A, ANXA1, 1060P11.3, HSPA2, ISG15, CHGB, IQGAP1, KRT20, CLC, ASRGL1, FBN2, FGFR2, NES, EDN3, S100P, TRIB3, ALDOB, KRT23, MX1, MEIS2, IGF2BP3,
SFRP1, LYN, EPAS1, IPO13, ANPEP

Decreased expression (60):
- ADAMTS1 (ADAM metallopeptidase with thrombospondin type 1 motif 1)
- ADI1 (acireductone dioxygenase 1)
- AHR (aryl hydrocarbon receptor)
- ANXA7 (annexin A7)
- APPBP2 (amyloid beta precursor protein binding protein 2)
- ARL6IP1 (ARL6 interacting reticulophagy regulator 1)
- ATF1 (activating transcription factor 1)
- ATMIN (ATM interactor)
- BACE2 (beta-secretase 2)
- BST2 (bone marrow stromal cell antigen 2)
- C2CD5 (C2 calcium dependent domain containing 5)
- C3 (complement C3)
- C6orf62 (chromosome 6 open reading frame 62)
- CA12 (carbonic anhydrase 12)
- CCDC47 (coiled-coil domain containing 47)
- CHPT1 (choline phosphotransferase 1)
- CLU (clusterin)
- CTTN (cortactin)
- CXCL12 (C-X-C motif chemokine ligand 12)
- CYBB (cytochrome b-245 beta chain)
- DCLK1 (doublecortin like kinase 1)
- DLD (dihydrolipoamide dehydrogenase)
- DNAJA3 (DnaJ heat shock protein family (Hsp40) member A3)
- EGR3 (early growth response 3)
- ERBB3 (erb-b2 receptor tyrosine kinase 3)
- ESR1 (estrogen receptor 1)
- G3BP1 (G3BP stress granule assembly factor 1)
- HDGFL3 (HDGF like 3)
- HPRT1 (hypoxanthine phosphoribosyltransferase 1)
- IFI27 (interferon alpha inducible protein 27)
- IL6ST (interleukin 6 cytokine family signal transducer)
- KIF14 (kinesin family member 14)
- KLF2 (KLF transcription factor 2)
- KRT17 (keratin 17)
- LAMC1 (laminin subunit gamma 1)
- LAPTM4B (lysosomal protein transmembrane 4 beta)
- LXN (latexin)
- LYPLA1 (lysophospholipase 1)
- NNMT (nicotinamide N-methyltransferase)
- NOTCH2 (notch receptor 2)
- NPY (neuropeptide Y)
- NRIP1 (nuclear receptor interacting protein 1)
- POLR2K (RNA polymerase II, I and III subunit K)
- PXDN (peroxidasin)
- RAD23B (RAD23 nucleotide excision repair protein B)
- RCN2 (reticulocalbin 2)
- REEP5 (receptor accessory protein 5)
- RETREG1 (reticulophagy regulator 1)
- RPS11 (ribosomal protein S11)
- S100A13 (S100 calcium binding protein A13)
- SLC16A7 (solute carrier family 16 member 7)
- SLC25A4 (solute carrier family 25 member 4)
- SRSF6 (serine and arginine rich splicing factor 6)
- TFPI2 (tissue factor pathway inhibitor 2)
- TUSC3 (tumor suppressor candidate 3)
- UBE3C (ubiquitin protein ligase E3C)
- UGCG (UDP-glucose ceramide glucosyltransferase)
- USP22 (ubiquitin specific peptidase 22)
- WWP1 (WW domain containing E3 ubiquitin protein ligase 1)
- XPO7 (exportin 7)
